UNC13D
Homo sapiens, CM4AI KOLF21J CRISPRi Gene Perturbation Atlas, Harmonizome

Up-regulated genes (235):
ABCG5, ACP4, ACTR1B, ACY3, ADRA1A, AKNAD1, ANGPTL8, ANKRD63, ANXA2R, AQP6, ASB14, B3GNT9, BARHL1, BARX2, BMP5, C1orf232, C1orf56, C20orf144, C2orf78, C5orf52, C8orf90, CALHM2, CASP4, CATIP, CBLN1,
CCDC190, CCNA1, CCR4, CD69, CDH22, CEP128, CFAP107, CFAP206, CFHR5, CHADL, CIMIP5, CLEC5A, CLRN1, COG6, CPLX3, CRTAM, CRX, CSF1R, CTSF, CTXN3, CUX2, CYP4A22, DBX2, DIXDC1, DLL4,
DLX6, DMTN, DNAAF6, DNAH8, DPH3, DYNC2I2, DZIP1, EIF2S3, EIF3A, ERCC4, ERVV-1, EYA1, F2, FAIM2, FAM131C, FAM161B, FAM186A, FAM186B, FAM3D, FBXO36, FER1L6, FGF14, FGF22, FLRT3, FLT3LG,
FLYWCH1, FRMPD1, FXYD2, FZD1, GABRA4, GAL3ST2, GALC, GARIN1A, GDF9, GJB3, GJD2, GLIPR1L2, GNG5, GPR33, GPR62, GPR68, GPRC5D, GRIN1, H2AC15, HAO1, HAPLN2, HCCS, HEPACAM, HNF1A, HORMAD1,
HTR1B, IER5L, IFI27, IFIT2, IL17REL, IL3, IQCN, ISLR, KCNK15, KLF1, KLHL12, KLHL33, KLHL41, KLHL6, KMT2E, KRT72, LAS1L, LIMA1, LOC102724877, LOC124900192, LORICRIN, LOX, LRRN4, LTB4R2, MEIOSIN,
MEPE, MPHOSPH6, MS4A15, MSX1, MYL5, MYO1G, NNT, NSG2, NUTM2D, ODAPH, OR2A1, OR4M2, OR52N1, OR7D2, P2RX3, PACSIN2, PADI4, PANX2, PAX8, PCDHA8, PCDHB8, PCNP, PCSK1, PGR, PITX1,
PIWIL2, PKD2L1, PLAAT4, PLIN4, PMF1, PNLIPRP2, PPP1R27, PRB4, PRELP, PRH2, PSTPIP1, PTGER4, PTPRQ, RASA4, RETN, RGCC, RGSL1, RHD, RLBP1, RRAD, RS1, RTKN2, SERPINC1, SERPINI2, SGPP2,
SIAE, SIK1, SLC17A8, SLC22A25, SLC26A2, SLC36A1, SLC38A8, SLC39A7, SLC7A9, SLCO4C1, SPATA25, SRXN1, SSMEM1, SSU72L6, STAR, SZT2, TBATA, TCAP, TCEA3, TCF21, TDRKH, TGM1, TGM6, THOC1, TIE1,
TMEM209, TMEM213, TMEM250, TMEM86A, TMIGD2, TMPRSS12, TMPRSS15, TMPRSS6, TMT1B, TNC, TNFAIP2, TNR, TOMM20L, TP53INP2, TPPP3, TRIM21, TRIM34, TRPC5OS, TTC21A, TTC39B, TTLL13, TUBA3D, UBE2U, USP50, VEGFD,
VN1R1, VPS37A, VWA7, WIPF2, ZFTA, ZNF211, ZNF3, ZNF831, ZNF98, ZPLD1
